Organism: Homo sapiens
Source: Enrichr library LINCS L1000 Chem Pert Consensus Sigs
Set type: genes differentially expressed after treatment with a drug or compound
Resource: https://maayanlab.cloud/sigcom-lincs/#/Download

Up-regulated or higher (247):
TCTA, PIGB, PRR11, SEC62, CPM, NRP1, DDX21, RCAN2, SCPEP1, TMEM45A, LAD1, GLRX, MAP7, SECISBP2L, PRPF19, MAGEA1, DCTD, COL4A5, KRT6B, ISG15, STEAP3, CDC42, CLDN7, MYO5C, SLC39A8,
LAMA2, SCFD1, DYNLT3, FMOD, ZDHHC11, COL9A3, IFITM1, RGCC, EPB41L4B, EMP3, CAPG, CYP1B1, EML2, PAPSS1, HNRNPC, GRIA2, ANXA5, PAQR6, MFAP2, CRABP2, HMGN3, GABRP, RAD23B, WLS, ENPP2,
EIF5, IL27RA, GOLGA8H, HERPUD1, ALDH1A1, IRF6, MAGEB2, RGS5, S100A7, KRT17, SETBP1, SPATS2L, SORBS2, SPAG1, DHDDS, TACSTD2, GCLC, DPP4, PIP, PBX3, YWHAH, SERPINB2, COL3A1, VLDLR, TOMM34,
CPOX, PTK2, SPINK5, ATP1B3, FXYD3, ELMO1, LYPD3, ATG3, MAP2K6, DACH1, NTRK2, FAR2, STMN2, HACD2, APLP1, ADA2, ADCY1, LMNB1, SEZ6L2, CLCA4, KRT7, CKB, RTN1, PEA15, SLC7A5,
ANG, CST4, ARHGDIB, PPL, LGALS1, HNRNPA2B1, SPRR1B, CLDND1, EXT1, COBL, INA, PLEKHA1, IFITM3, PFDN2, IRF8, PGD, MAP4K4, RNASET2, TPBG, CA2, TAF15, NES, MAPKAPK2, STS, NCOA2,
CSTA, DDAH2, SERPINB5, PALMD, TP53I3, KRT18, PHLDA2, ZNF185, DCLK1, S100A10, CALM3, SPON2, KRT13, MYOF, TPPP3, PON3, CLDN8, CD177, IGFBP4, EGFL6, CDC45, KLK6, DNAJB1, CASP7, CDK14,
BSPRY, BACE2, MAGEA12, SLC27A2, RALB, DNMBP, LASP1, USP3, FSD1, COL15A1, IGFBP6, GLIPR1, LRRFIP1, RAB25, MAP3K5, PRAME, SRGN, PERP, DHX9, RRBP1, ITPRID2, ALAD, IFI27, RBM34, ARHGEF3,
POSTN, AZGP1, GPER1, RASGRP3, STMN4, PCSK5, CTNNB1, SOX17, SHTN1, MSN, ZIC1, HSPA6, APOBEC3B, MECOM, DKK1, BCLAF1, MED24, C2CD5, IFIH1, ALCAM, NR4A2, PDGFD, EFEMP1, WFDC2, CD248,
EMP1, PACSIN3, GPR107, RRS1, MAGI2, AGPS, COPA, KLF4, TMEM176A, AQP3, EMX2, KRT14, TJP2, IFITM2, PLCB1, DDX3X, RAB8A, CTSZ, PDGFRL, SLC16A1, UGT8, CDH1, NUPR1, CAMK2N1, TMEM255A,
UFC1, DSP, TFF1, NDRG2, ACSM3, MAOA, EIF5B, SGK1, HABP2, PDCD4, HNRNPH1, AHNAK, NOTCH3, PPIB, KRT19, GRB14, NETO2, MAGEA3, MAGEA6, EPCAM, SMC1A, CA12

Down-regulated or lower (246):
ZMYM2, CP, MMD, PIK3R1, HSPA1A, ETV5, HS3ST3A1, ADSL, DES, COXFA4, NPY1R, ATRAID, CYP4B1, MN1, CCND2, NOSIP, PNKP, TIMM8B, MEOX1, EIF1AY, MICAL2, ZNF586, LMO3, MTERF3, DNAJA3,
GALT, RPL36, PLXNB2, F5, CYTL1, PID1, KCTD5, CLU, TFPI, FAM162A, MRPS16, SORBS1, CYB5R1, MSMO1, VCAM1, ARG1, PLN, ATIC, CPVL, LDLRAD4, S100A9, RPA3, NSG1, HSD17B2, KLK5,
SST, P2RX5, LCK, PLEKHF2, NPTXR, SLC26A2, UQCR11, E2F2, IFRD2, PFAS, OSTM1, RAMP1, SKP1, CHI3L1, DCK, HCFC1R1, BTN3A1, C2CD2, GPR137B, CHMP6, CXCL6, BPHL, NDUFA6, STK17A, SLC38A1,
PFKP, MMP10, BEX4, ABCC3, POLR3K, TRIB2, FOXF1, WSB1, ADGRG2, PDE2A, LAPTM4B, G3BP1, RAP2A, NPY, HNMT, ARHGEF6, NR1D2, POLR2H, CDKN1B, POLR1D, VDAC1, LYZ, FLRT2, HBB, NME4,
CD36, RDH14, TMEM158, GEMIN6, STUB1, DHCR7, CTSW, EGR3, UXT, LYRM4, PAM16, SESN1, NDUFAB1, TMEM100, P4HA1, CD52, RBPMS, G0S2, NMU, UBL3, CRISP3, NPTX2, ENPP1, ATP5ME, CLC,
SLC37A4, DYRK3, COMP, GREM1, NXN, COL8A1, GZMK, IL7R, NCK1, HAUS3, COX7B, EFNB2, IGLL1, VPS28, PDZD2, ALOX5, CRIP2, TRAPPC4, NDUFA3, AKR1C2, PCDH17, HPRT1, PIPOX, AMDHD2, CLIC5,
GAL, GALNT14, CAB39, ADH5, INSIG1, NDUFB5, PRKCB, AMIGO2, OSMR, SELENOW, S100A12, CD2, COL10A1, SHB, C7, CLGN, GSTO1, GEM, IFNAR2, CR2, LBH, PACSIN2, NDUFS8, ACD, CCL21,
SORL1, BCL11B, WT1, SLC46A3, RPL39L, GALNT6, GRPEL1, PPP3CB, CXCL13, ELOB, CAMP, TXNDC9, CCNG2, FYB1, EPHA4, PDLIM4, S100A8, SLCO2B1, GPX3, ABCC5, SPRY1, PMEL, PDLIM3, ZBTB10, TSPAN8,
CXCL1, PPAT, BAG2, SUSD5, DDX3Y, KLRB1, NDUFS4, CD3D, FABP4, SLC6A15, PRKD3, HOMER1, BTG3, ACVR1, BEX3, FCGR3B, HMOX1, CHRDL1, SCUBE2, TIMM10, FGF13, MYCN, SNX11, GTF3A, MSRB2,
MAP1LC3B, IL13RA2, MPHOSPH8, RARRES2, MAF, AKR1C1, VASH2, IL1R1, MYH11, CXCL12, ACO2, HINT1, MXRA7, OLFM1, SLC24A3, KDM5D, DEFA4, MRPL57, CHIC2, FHL1, RPS4Y1

Set: Olopatadine
